GSE149075_2_v_0_foxa2_mouse
Mus musculus (genes given as human orthologs), Harmonizome dataset RummaGEO Gene Perturbation Signatures

rna seq wt veh liver age 8 12 weeks vs rna seq foxa2 ko gw3965 liver age 8 12 weeks (RummaGEO, )

Study: GSE149075
Link: https://rummageo.com/term-search?q=GSE149075
Set type: gene perturbation
Association: gene-gene perturbation associations by differential expression of genes across RNA-seq samples from NCBI GEO
Measurement: gene expression by RNA-seq

Increased expression (35):
TMEM135, AQP11, SH3BGRL, SH2B2, SLTM, FAM81A, NCAM2, TAFA1, CNMD, DIPK2A, SDCBP, ART4, SLC36A4, MICALL2, SPTBN5, SMPD3, NMRK1, ORMDL3, MLXIPL, EHHADH, AOPEP, PTPRZ1, ENPP2, LPCAT3, ETFBKMT,
DHRS9, GM2A, PPL, CYP19A1, MTMR11, INPP1, FASN, SNAP23, RNF145, FRRS1

Decreased expression (55):
- ABAT (4-aminobutyrate aminotransferase)
- ABHD4 (abhydrolase domain containing 4, N-acyl phospholipase B)
- ACADS (acyl-CoA dehydrogenase short chain)
- ADRB3 (adrenoceptor beta 3)
- ALAS2 (5'-aminolevulinate synthase 2)
- ANO9 (anoctamin 9)
- ANPEP (alanyl aminopeptidase, membrane)
- ARL6 (ARF like GTPase 6)
- ATG7 (autophagy related 7)
- B4GALNT1 (beta-1,4-N-acetyl-galactosaminyltransferase 1)
- BCKDHA (branched chain keto acid dehydrogenase E1 subunit alpha)
- C1orf116 (chromosome 1 open reading frame 116)
- CPOX (coproporphyrinogen oxidase)
- DLK1 (delta like non-canonical Notch ligand 1)
- DPY30 (dpy-30 histone methyltransferase complex regulatory subunit)
- ELOVL3 (ELOVL fatty acid elongase 3)
- FAM107B (family with sequence similarity 107 member B)
- FAM222A (family with sequence similarity 222 member A)
- FERMT2 (FERM domain containing kindlin 2)
- GFM1 (G elongation factor mitochondrial 1)
- GOLGA7 (golgin A7)
- GPAT3 (glycerol-3-phosphate acyltransferase 3)
- GSK3B (glycogen synthase kinase 3 beta)
- H1-6 (H1.6 linker histone, cluster member)
- HSD17B4 (hydroxysteroid 17-beta dehydrogenase 4)
- KCNK10 (potassium two pore domain channel subfamily K member 10)
- KCNN2 (potassium calcium-activated channel subfamily N member 2)
- KHDRBS3 (KH RNA binding domain containing, signal transduction associated 3)
- KLF10 (KLF transcription factor 10)
- LGALS8 (galectin 8)
- LLGL2 (LLGL scribble cell polarity complex component 2)
- LMTK1 (lemur tail kinase 1)
- LRRFIP1 (LRR binding FLII interacting protein 1)
- MEIG1 (meiosis/spermiogenesis associated 1)
- MIP (major intrinsic protein of lens fiber)
- MOCS1 (molybdenum cofactor synthesis 1)
- PCCA (propionyl-CoA carboxylase subunit alpha)
- PDZRN3 (PDZ domain containing ring finger 3)
- PEX5 (peroxisomal biogenesis factor 5)
- PLBD1 (phospholipase B domain containing 1)
- RCBTB1 (RCC1 and BTB domain containing protein 1)
- SCAMP1 (secretory carrier membrane protein 1)
- SLC25A15 (solute carrier family 25 member 15)
- SPOP (speckle type BTB/POZ protein)
- SRGAP3 (SLIT-ROBO Rho GTPase activating protein 3)
- SUOX (sulfite oxidase)
- TCP11L1 (t-complex 11 like 1)
- TEX2 (testis expressed 2)
- TGFBRAP1 (transforming growth factor beta receptor associated protein 1)
- TINAGL1 (tubulointerstitial nephritis antigen like 1)
- TMC7 (transmembrane channel like 7)
- TMEM184C (transmembrane protein 184C)
- VWA8 (von Willebrand factor A domain containing 8)
- WWP2 (WW domain containing E3 ubiquitin protein ligase 2)
- ZFAND4 (zinc finger AN1-type containing 4)
